OVOL2 KO MOUSE GSE53923 CREEDSID GENE 1486 UP
Mus musculus (genes given as human orthologs), ChEA3 benchmark signatures

Content: genes that go up after a single transcription factor is knocked out, knocked down or overexpressed (GEO study)

Genes (330):
NEK7, CDO1, COL1A2, VTCN1, RCBTB2, NDRG2, ZBTB8A, MALAT1, ITGA1, SNORA3A, ISLR, LIFR, CDH11, TMPRSS2, AR, RMRP, VIM, COL6A3, COL3A1, SH3BGRL, CAV1, LPIN1, CRISPLD1, MYH11, PLET1,
MLPH, RBPMS, CAV2, RUNX1, ID2, FBN2, PPFIBP2, BHLHE41, AOC1, TOX2, CXCL14, TCF4, UBE2Q2, LY6E, DCN, COL6A2, GPX3, DST, SCN7A, PRELP, TLCD4, SIK1, GCLC, EEF2, CLIP4,
SNORA69, IGFBP3, GEM, HEG1, LIPA, NDRG1, IGFBP7, SSBP2, MFSD2A, MKLN1, CTSL, BACE1, TIPARP, PHKB, TMPRSS13, CD164, KRT7, RNA28S5, SNORD104, RECK, DUSP1, TIMP3, SERPINF1, TOB1, AEBP1,
ARL6IP5, FABP4, LGR5, JUNB, RBMS3, EIF4A2, FCGRT, SLC38A11, NRBP2, RPS28, CAPN8, PGR, GSN, RPS9, LAMP2, SELENOP, FGFR1, WFDC2, DKKL1, DDI2, MYLK, ERBIN, SNORA7A, NRG4, RPL35A,
SNORD14D, PROS1, FMOD, NFIL3, RPL3, KRT71, GADD45A, PLEKHB1, PCF11, CRABP1, PDGFRB, IL5, ADAMTS12, ACTG2, CRCT1, OXTR, HPSE2, SYN2, DPT, MGP, PTN, IGFBP5, SLC5A5, MFGE8, DIPK1A,
ESR1, ANO1, EGR1, PDGFC, SPARCL1, SLC5A7, MFAP4, COL6A1, IDO1, LRP1, MFAP2, LTF, JAK2, FSTL1, VKORC1, JUN, AGTR1, DDX5, GSR, MME, JUND, RPS20, CPQ, CDH13, TRPS1,
FBXW11, SNORA73A, FN1, SFT2D2, BGN, PRDX6, NID1, BTG2, LAMC1, ERBB3, APP, SLC25A36, ARG2, CHKA, AGPS, TNFRSF21, IFITM2, GLG1, RPS10, AKT3, FOSB, SVIL, SLC44A4, SMIM3, PAPLN,
TCHH, GNG12, GRINA, SH3D19, SERPING1, GADD45G, ZEB1, HEY1, RPS7, RPS4X, RNF130, RNF103, TMED3, NUPR1, ZHX1, CNN1, CLEC2D, ETV1, MR1, EDNRA, EMCN, RGS5, SNORA16A, LAMA2, CSRNP1,
LUM, COL1A1, ELN, APOD, KRT25, NR4A1, H1-2, TRIB1, MYB, REV3L, SNORA44, ACTA2, ITM2B, QSOX1, HSD17B11, NEDD4L, TXNIP, SGCE, SNORD57, PDLIM3, MCL1, TMEM86A, CCK, KLF4, CST3,
ALDH2, AXL, ITM2C, CDK8, CDH5, SNORD82, NBEA, CDK19, AFF4, APOE, EPS8, SETX, TGM2, RPS17, ABCA1, SFTPC, RPS5, RNY3, PPP1R12A, PODXL, FXYD2, OSMR, ZBTB20, SCARB2, RMND5A,
CORO2A, SLC12A2, MYL9, CP, IL17B, TANC2, HSPA1B, TAGLN, ABCC3, SLC25A23, XBP1, GAS6, RGS2, CCDC80, ENTPD1, AMD1, COL15A1, ATP6V1B1, IL13RA1, LGALS1, SCARNA13, ITIH5, SLC43A3, ADGRF5, HP,
GPC6, POSTN, TMEM176B, RPL36A, CCL3, PRLR, ALPL, AMD1P2, KRT18, KTN1, LCN2, PARK7, GLUL, FOS, INMT, GATM, PDGFRA, MYLIP, CD24, RPLP1, PLXDC2, CD200, FHIP1A, PROM2, STAT5A,
SPARC, OLFML3, KRT14, ERRFI1, MMP2, ZBTB16, SNORA73B, ATF3, PIEZO2, SLC7A2, XIST, CD36, NRXN3, IL6ST, CAB39L, AQP5, RPS18, INTS6L, TGFB3, TCN2, LPIN2, NEDD9, WSB1, PHYH, ATRAID,
PMP22, TGFBR3, GAS1, R3HDML, MTMR10
